Organism: Homo sapiens
Source: Enrichr library LINCS L1000 Chem Pert
Set type: genes differentially expressed after treatment with a drug or compound
Resource: https://clue.io/

Up-regulated or higher (44):
- AAK1 (AP2 associated kinase 1)
- ADAMTS8 (ADAM metallopeptidase with thrombospondin type 1 motif 8)
- ANGEL2 (angel homolog 2)
- ARHGAP28 (Rho GTPase activating protein 28)
- ATP2B1 (ATPase plasma membrane Ca2+ transporting 1)
- ATXN2L (ataxin 2 like)
- BAG3 (BAG cochaperone 3)
- BOP1 (BOP1 ribosomal biogenesis factor)
- BRD3OS (BRD3 opposite strand)
- CYCS (cytochrome c, somatic)
- EIF4B (eukaryotic translation initiation factor 4B)
- EXT1 (exostosin glycosyltransferase 1)
- FERMT2 (FERM domain containing kindlin 2)
- GALR2 (galanin receptor 2)
- GART (phosphoribosylglycinamide formyltransferase, phosphoribosylglycinamide synthetase, phosphoribosylaminoimidazole synthetase)
- GOLGA2 (golgin A2)
- GPRASP3 (G protein-coupled receptor associated sorting protein family member 3)
- IFNAR1 (interferon alpha and beta receptor subunit 1)
- IGKC (immunoglobulin kappa constant)
- IRF5 (interferon regulatory factor 5)
- ITGA2B (integrin subunit alpha 2b)
- JPT2 (Jupiter microtubule associated homolog 2)
- LDHC (lactate dehydrogenase C)
- LEPR (leptin receptor)
- LGR5 (leucine rich repeat containing G protein-coupled receptor 5)
- LOC100508797
- LSM14A (LSM14A mRNA processing body assembly factor)
- MAP2K2 (mitogen-activated protein kinase kinase 2)
- MARS1 (methionyl-tRNA synthetase 1)
- MEIS3P1 (Meis homeobox 3 pseudogene 1)
- MRPL15 (mitochondrial ribosomal protein L15)
- MT1G (metallothionein 1G)
- MTMR7 (myotubularin related protein 7)
- NBR1 (NBR1 autophagy cargo receptor)
- NCR3 (natural cytotoxicity triggering receptor 3)
- NOX4 (NADPH oxidase 4)
- OR1D2 (olfactory receptor family 1 subfamily D member 2)
- PKLR (pyruvate kinase L/R)
- PRNP (prion protein (Kanno blood group))
- RERE (arginine-glutamic acid dipeptide repeats)
- TF (transferrin)
- TM4SF1 (transmembrane 4 L six family member 1)
- YRDC (yrdC N6-threonylcarbamoyltransferase domain containing)
- ZNF362 (zinc finger protein 362)

Down-regulated or lower (48):
- PNLIPRP2 (pancreatic lipase related protein 2 (gene/pseudogene))
- EP300 (EP300 lysine acetyltransferase)
- RARB (retinoic acid receptor beta)
- CEP85 (centrosomal protein 85)
- EAF2 (ELL associated factor 2)
- ZSCAN16 (zinc finger and SCAN domain containing 16)
- HNRNPH2 (heterogeneous nuclear ribonucleoprotein H2)
- CSPG4 (chondroitin sulfate proteoglycan 4)
- ANKRD12 (ankyrin repeat domain 12)
- ZNF787 (zinc finger protein 787)
- RRP8 (ribosomal RNA processing 8)
- ALOX5AP (arachidonate 5-lipoxygenase activating protein)
- FOXG1 (forkhead box G1)
- NALF2 (NALCN channel auxiliary factor 2)
- CD59 (CD59 molecule (CD59 blood group))
- ADGRE5 (adhesion G protein-coupled receptor E5)
- ZNHIT2 (zinc finger HIT-type containing 2)
- AGRN (agrin)
- E2F4 (E2F transcription factor 4)
- ZYX (zyxin)
- DHRS2 (dehydrogenase/reductase 2)
- ZSCAN12 (zinc finger and SCAN domain containing 12)
- DENR (density regulated re-initiation and release factor)
- LINC01565 (long independently transcribed non-coding RNA 1565)
- ZMYM2 (zinc finger MYM-type containing 2)
- ZNF83 (zinc finger protein 83)
- ZNHIT6 (zinc finger HIT-type containing 6)
- SHB (SH2 domain containing adaptor protein B)
- ZNF862 (zinc finger protein 862)
- CNOT6 (CCR4-NOT transcription complex subunit 6)
- ZNF821 (zinc finger protein 821)
- ARFIP2 (ARF interacting protein 2)
- IKBKE (inhibitor of nuclear factor kappa B kinase subunit epsilon)
- CD81 (CD81 molecule)
- SEC22B (SEC22 homolog B, vesicle trafficking protein)
- ZNHIT3 (zinc finger HIT-type containing 3)
- SRC (SRC proto-oncogene, non-receptor tyrosine kinase)
- ATG4A (autophagy related 4A cysteine peptidase)
- BRD4 (bromodomain containing 4)
- AP3D1 (adaptor related protein complex 3 subunit delta 1)
- ABHD2 (abhydrolase domain containing 2, acylglycerol lipase)
- ZNF783 (zinc finger protein 783)
- ZNF79 (zinc finger protein 79)
- SBSPON (somatomedin B and thrombospondin type 1 domain containing)
- APRT (adenine phosphoribosyltransferase)
- CACNA1I (calcium voltage-gated channel subunit alpha1 I)
- FAM163A (family with sequence similarity 163 member A)
- C19orf53 (chromosome 19 open reading frame 53)

Gene list: CPC018 SKB 24H-sirolimus-10.0
